Set: Prc2 Antagonizes Gtl2-Rian-Mirg Locus GSE58414 3
Species: Mus musculus
Database: Enrichr library RNAseq Automatic GEO Signatures Mouse
Study: GSE58414
Set type: genes differentially expressed between conditions of a GEO RNA-seq study

Up-regulated or higher (249):
5730507C01Rik, Abcd3, Acot1, Acot3, Aff3, Afm, Ahcy, Aldh18a1, Alg8, Ap1m2, Aplp1, Arhgap32, Arl14ep, Ass1, Atf4, AU015836, BC067074, Btg3, C1qtnf1, Ca4, Cables1, Camk1d, Capn11, Ccdc141, CCL21C,
Ccl27a, Cdc50b, Cdh4, Cds2, Celf4, Cenpv, Cggbp1, Chac1, Cphx1, Crisp1, Crisp3, Csrp2, Cth, Dcaf12l1, Dhrs7, Dhx32, Dmc1, Dnajc6, Echdc2, Eef2k, Eif3j1, Ell2, Elovl6, Epcam, Esrp1,
Etnk1, Flg, Fmn2, Ftl1-ps1, Ftl1-ps2, Ftl2-ps, Fv1, Galnt6, Gc, Gfod1, Gjb3, Glb1l3, Glyatl3, Gm10240, Gm10288, Gm10330, Gm11478, Gm13365, Gm13370, Gm14322, Gm14676, Gm14681, Gm15580, Gm16525, Gm16867,
Gm17177, Gm17782, Gm19013, Gm29397, Gm2956, Gm3512, Gm3993, Gm4735, Gm5254, Gm5709, Gm6394, Gm6750, Gm9312, Gm9493, Gm9791, Gm9892, Grb10, Gsta4, Guca1b, Gvin3, H2-T3, H2-T5, H4c17, Hal, Hao1,
Haus4, Hectd1, Hmga1, Hrnr, Iah1, Itih6, Jade3, Jmjd7, Kctd1, Kirrel2, Klf4, Klhl13, Klhl4, Kmt2c, Kpna2, Lama1, Lama3, Lefty2, Lpar6, Lrrc8d, Magi1, Mcm8, Miip, Mocos, Mpzl2,
Msmp, Mt1, Mt2, Mthfd1, Mybl2, Myo7a, Naa30, Naprt, Nars1, Ncoa4, Niban1, Nid1, Nlrp4f, Nphs1, Nr0b1, Nrip1, Ntan1, Ntn1, Nudt4, Nup62cl, Olig1, Olig2, Osgep, Pabpc4, Pcdh19,
Pcsk1n, Pde9a, Pdlim1, Pgap6, Pgk1-rs7, Pgpep1l, Plce1, Plekhf2, Plet1, Plpp3, Pmaip1, Pnma2, Pnp2, Poglut1, Pop4, Ppp1r3e, Prex1, Prkag2, Prkar2a, Ptk2b, Ptpn3, Ptprk, Pygb, Rab25, Rabl2,
Ramac, Rbm47, Rcbtb2, Rgcc, Rnaset2b, Rpl3, Rpl34, Rpl36a-ps3, Rps11-ps5, Rps13, Rps13-ps2, Rps3a1, Rps7, Rptn, Rrbp1, Satb2, Selenok-ps4, Serpina3m, Sfmbt2, Sfrp1, Spp1, Shisa8, Slc1a5, Slc22a13b, Slc23a1,
Slc25a40, Slc35f2, Snapc1, Socs2, Sox11, Sox21, Spon1, Ssx2ip, Sycp1-ps1, Syde2, Syne2, Tagap1, Tbx3, Tceanc2, Tcfl5, Tenm4, Tgif2, Tlnrd1, Tmem126b, Tmem254, Tmem39a, Tmem68, Tmprss12, Tnrc6c, Trib3,
Trim12a, Trim34a, Tsc22d1, Tspan5, Ubd, Wfdc2, Zfp125, Zfp273, Zfp429, Zfp459, Zfp462, Zfp493, Zfp518b, Zfp729a, Zfp874a, Zfp934, Zfp948, Zfp951, Zfp979, Zfp987, Zfp991, Zfp992, Zfp993, Znf41-ps

Down-regulated or lower (250):
1700010N08Rik, A630073D07Rik, Abca1, AC132444.6, AC152063.15, Acta2, Adarb2, Ahcyl, AI429214, Alms1-ps2, Alyreffm13, Alyreffm14, Alyreffm16, Ankrd1, Ano3, Anxa1, Anxa2, Anxa5, Aplnr, Arhgap30, Arhgef38, Arsi, Axl, Bahcc1, Bcorl1,
Bgn, Bin1, Bmp1, Bmp2, Calb2, Cald1, Cav1, Cbr1b, Ccdc80, Ccnb1ip1, Ccnd2, Cd248, Cd274, Cd44, Cd59a, Cdhr1, Col11a1, Col12a1, Col1a1, Col1a2, Col3a1, Col4a2, Col5a1, Col5a2, Col8a1,
Crocc2, Cryab, Cyb5r1, Cyp1b1, Cyp26a1, Cyp2c69, Cyyr1, Ddx3y, Dennd2b, Dglucy, Dnah8, Dsc2, Egfr, Eif1ad7, Eif2s3y, Emp1, Eno1b, Epha4, Ets1, Fam25a, Fcgr2b, Fgf8, Filip1l, Flt1, Gad1,
Gap43, Gbp2b, Gbp7, Glo1, Glo1-ps, Gm10036, Gm10167, Gm10340, Gm10359, Gm10406, Gm10780, Gm12245, Gm12420, Gm12671, Gm12901, Gm13534, Gm14094, Gm14150, Gm14292, Gm15574, Gm15645, Gm15703, Gm18551, Gm18711, GM20503,
Gm21037, Gm2128, GM21293, GM21750, GM21962, Gm26983, Gm28453, Gm2974, Gm3096, Gm3375, Gm3411, Gm3453, Gm3558, Gm42669, Gm4322, Gm45038, Gm4742, Gm4884, Gm4989, Gm5292, Gm5621, Gm5739, Gm5796, Gm5828, Gm5855,
Gm5900, Gm6039, Gm6123, Gm6166, Gm6257, Gm6982, Gm7224, Gm7658, Gm7785, Gm7993, Gm8420, Gm9246, Gpm6a, Grk1, Gsn, H2ac12, Hck, Hmga2, Hunk, Id1, Ifit2, Igf2, Igfbp5, Ikbke, Kbtbd11,
Kifc3, Klhl30, Klk10, Klk8, Krt18, Krt19, Krt8, Ktn1, Lamtor3l, Larp7-ps, Lemd1, Lhpp, Lipa, Lsp1, Ltb, Ly6a, Mmrn2, Mrpl48-ps, Ms4a14, Ms4a6d, Mxd4, Myo3b, Myof, Myot, Ncam1,
Ncoa4-ps, Nnat, Tec, Nrp1, Nts, Oas1a, Oat, Pappa, Pcdh7, Pdcl2, Pfkfb3, Phf20-ps, Pla2g4e, Plagl1, Pnpla8, Pramel3c, Prkaca, Prss23, Prtg, Ptpn7, Pmp22, Rab11fip5, Robo2, RP23-429G12.1, Rpl10l,
Rpl15-ps2, Rpl15-ps6, Rpl3-ps1, Rpl34-ps1, Rps13-ps1, Rps15a-ps8, Rtkn, Rtl1, Rtraf-ps, S100a6, Scml2, Serpine1, Sft2d1rt, Sh3bgrl, Shisal1, Slc35f5, Slc47a1, Slc4a5, Smarca1, Sned1, Spaar, Sprr2a1, Sprr2a2, Sprr2a3, St6gal2,
St8sia1, Sulf1, Tcaf1, Tceal5, Tenm3, Tmem64, Tnc, Trav5-2, Triml2, Trub1, Uba1y, Ubash3a, Vmn2r85, Wls, Wnt8a, Xaf1, Xlr3a, Zdhhc9, Zeb2, Zfp42, Zfp697, Zscan4a, Zscan4b, Zscan4d, Zscan4f
